# THAP7

Organism: Homo sapiens
Source: CM4AI KOLF21J CRISPRi Gene Perturbation Atlas, Harmonizome

Up-regulated genes (260):
ACE, ACP7, ACTR1A, ADGB, AFMID, ALDH3A1, ANGPTL6, ANKRD45, APBB1IP, APOL1, ARR3, ASB1, ASCL3, ATP2A2, ATP6V1C2, BMP5, BORCS5, C19orf67, C20orf204, C20orf96, C5AR2, C8G, CALHM4, CALHM5, CAPS,
CBLN3, CCDC17, CCL27, CCR4, CD28, CDC14A, CDC50B, CEACAM20, CEP162, CEP72, CFAP206, CGB2, CHD6, CHI3L1, CHI3L2, CHRDL2, CHRNA2, CIMIP7, CLDN9, CLEC18B, CLIC3, CLIP4, COLGALT2, CRYGN, CSF1R,
CSNK2A2IP, CTSW, CTXND1, CYP4F22, DCAF4L1, DDX59, DGKD, DLL4, DMBT1, DNAJC5, DNASE1L2, DUSP13B, DUSP15, DUXB, DYNLT4, ECM1, EDN3, EGR2, ELK1, EMP2, ENO1, ENTPD3, ERMP1, EVA1B, EXOC1L,
EZH1, F13B, FAABTP, FAM20C, FAM216B, FAXDC2, FBXO42, FCMR, FGL2, FPR3, FRMD3, FUT6, FZD7, GABRA3, GALR3, GATAD2A, GC, GCNT3, GDA, GJB7, GLUD2, GNG8, GOLGA6L4, GPR12, GPR22,
GPR83, GPT, GREM1, GRIN1, GTPBP3, GVQW3, GZMM, H2BW1, H3C1, H3C3, H4C11, HABP2, HAUS8, HBE1, HBZ, HES2, HGFAC, HID1, HLA-DRB5, HNF1B, HRG, HTR3C, ICAM4, IFITM5, IGFL4,
IKBIP, IL27, IL31RA, INSL6, ITGB3, KCNJ8, KCNK4, KLK11, KRABD5, LAPTM5, LDHAL6A, LDLRAD3, LHX1, LRRC24, LRRC72, LRRC74B, LRRC75A, LRTM3, MAGEA12, MAMLD1, MEIKIN, METTL2B, MIIP, MLC1, MRO,
NDRG4, NFYA, NLRP14, NMBR, NOTCH2NLB, NPIPB11, NPIPB5, NUDT13, NUP133, OAS2, OASL, ONECUT2, OPRL1, OR10AG1, OR52P1, OR6F1, OR8A1, PAX2, PCDHA5, PIGH, PLA2G4B, PLEKHG7, PLEKHS1, PLG, PLOD3,
PLVAP, PNLIPRP1, POLE, POU2AF1, POU2F3, PPP6R3, PPY, PRSS22, PRUNE2, PVRIG, RAB11B, RAB27A, RAD51AP2, RERGL, RHOJ, RNF113B, RNF227, ROM1, RPL36, RPS6KL1, RTN2, S100B, SACK1C, SAG, SAMD15,
SCARA5, SCEL, SCNN1D, SEC14L5, SEMG1, SFTA2, SLC10A4, SLC28A2, SLC39A4, SLC46A3, SMG6, SMPD1, SPAG16, SPATA6L, SPATA9, SPINK13, SPINK9, SPINT3, SPMIP7, SQLE, ST6GALNAC2, STARD3NL, SULT2A1, TAS2R1, TAS2R19,
TCF21, TCTA, TDO2, TDRD10, TEKTIP1, TFPI, TGFBR3, TMC8, TMEM121, TMEM129, TMEM217, TMEM271, TMEM41B, TMEM71, TMPRSS11E, TMPRSS7, TPGS1, TPH1, TPTE2, TRIM31, TTC24, TYR, UQCC1, UTP18, VKORC1,
WNT7B, XKR3, ZBTB45, ZC3H12D, ZDHHC12, ZNF316, ZNF516, ZNF831, ZP1, ZSCAN5B
